CPC005 HCC515 6H-manumycin a-10.0
Homo sapiens, Enrichr library LINCS L1000 Chem Pert

Set type: genes differentially expressed after treatment with a drug or compound
Resource: https://clue.io/

Up-regulated or higher (84):
VIPAS39 RNF34 NUP214 CCHCR1 GMPPA CEP97 ERLIN1 NR0B2 PTK2B PMM2 CA4 KIF18B ESR1 ADRA1A CDC40 CDHR1 HSPH1 ZNF586 TMEM258 ZBTB35 AMZ2 DICER1 COL11A2 IL17RC FN1
KHDRBS3 C5 ITGB3 BIRC3 CD93 BNC2 ACTB CD81 CFH MELK CCL17 CLCNKB SYNGR3 LHX1 GAPDH KDM4C XYLB CLN3 ABAT BSPRY HEBP1 ABCA1 CD84 PHGDH EP300
IFNA2 AASS POLD4 JAK3 SH3BP5 LOXL1 RB1 EML3 AMT DCUN1D4 DNAJC9 TADA3 CORO1A CAPZA2 AOX1 HLF DTL DLK2 IGHM ALDOB INVS NREP DVL1 AP1M2 CRBN
ANKRD12 CBLL1 NR0B1 HLTF CYP1A2 DNAI2 HSP90B1 LYRM1 KNL1

Down-regulated or lower (32):
ABHD5, AKR1C1, ANGEL2, ARHGEF18, ASIC2, ASMT, ATF4, ATP2A3, ATP2B1, BABAM2, CAPNS1, CCDC33, CCDC40, CHM, COPS8, CTTN, DKFZP434A062, EFCAB11, EPAS1, EYA2, FNDC4, GM2A, GPD2, IGFBP1, IPO13,
ITGBL1, PPID, PPIL2, RETREG2, SDHAF3, TALDO1, TMEM97
